Gene list: Directs Switch Neuroregeneration Defense GSE135042 1
Species: Mus musculus
Database: Enrichr library RNAseq Automatic GEO Signatures Mouse
Study: GSE135042
Set type: genes differentially expressed between conditions of a GEO RNA-seq study

Up-regulated or higher (250):
2200002D01Rik, Abtb3, Acod1, Acot9, Adam9, Adamtsl4, Adrb1, Akr1b8, Alkbh5, Alox12, Alox12e, Alox15, Anxa1, Aoc1, Apln, Arap1, Arhgap26, Dok1, Bnc1, B2m, B4galnt1, Bace2, Bag3, BC048546, Bcl2l15,
Bcl3, Bik, Bnip5, Btg3, C1s1, C1s2, C3, Calcb, Capg, Caskin2, Casp12, Cast, Cavin1, Ccdc51, Ccdc80, Cd14, Cd44, Cdc42ep1, Cfap45, Chl1, Chst5, Ckap4, Clca2, Clca3a2, Clxn,
Cnnm2, Col12a1, Cpxm2, Csf3, Cyb561a3, Dapp1, Dgka, Dnaaf3, Dusp7, Ephb6, Etv6, Fads2b, Fbxo6, Flt3l, Foxc1, Fst, Fzd1, Gabrg3, Gal3st4, Galnt18, Gm13104, Gm13120, Gnai2, Gpc1, Gpr68,
Gpx1, Gpx2, Gsap, Gsdmd, Gusb, H2-D1, H2-DMb2, H2-Eb2, H2-K1, H2-M2, H2-M3, H2-Q10, H2-Q4, H2-Q7, H2-T10, H2-T11-ps, H2-T22, H2-T23, Hdac7, Hp, Htra4, Ifi202b, Igfbp3, Igkv6-15, Il13ra2,
Il15ra, Il18bp, Il20ra, Il20rb, Il2ra, Il4i1, Il4ra, Inava, Irak2, Irak3, Irf9, Itga2, Itgb6, Itpr2, Kcnj15, Klf5, Ldlrad4, Lgals3bp, Lgr5, Lhb, Lipk, Lipm, Litaf, Lmna, Lratd1,
Lrrc8b, Ltf, Ly6a, Ly6d, Ly6i, Lynx1, Lyz1, Lzts3, Mal, Mall, Mansc4, Mapkapk2, Mapkapk3, Marveld1, Misp, Mkx, Mlc1, Mlkl, Mgat1, Msln, Mst1, Mst1r, Mthfs, Mvp, Mybpc2,
Myot, Ndrg1, Nectin2, Nfe2l3, Nod2, Noxo1, Nupr1, Oas1a, Oas1g, Oaz2-ps, Otud7b, P2rx6, Pbxip1, Pcdh15, Pdlim1, Pdlim4, Pdlim7, Pglyrp1, Pgm1, Pigr, Plch2, Pld2, Plec, Plekha2, Prom1,
Psmb9, Pthlh, Ptk7, Pycard, Rab15, Rab20, Rbfox1, Rell1, Relt, Rgs5, Rin2, RP23-9C19.1, S100a6, S1pr3, Sack1h, Sardh, Sbno2, Scarb2, Septin9, Serpina3g, Serpina3i, Serpinb1a, Sftpd, Skint1, Skint10,
Slc16a2, Slc34a2, Slc39a4, Slc5a9, Slc6a4, Smim33, Smoc2, Spata6, Spint1, Sprr1a, Sprr2a3, Sspo, Stat3, Stat5a, Sting1, Susd6, Tacc2, Tafa2, Tent5b, Tgfb3, Tmc6, Tmem164, Tmprss11d, Tnfrsf12a, Tnfsf10,
Tnk2, Tpbg, Tppp3, Tpst1, Trex1, Trim63, Trim65, Trim7, Trpm4, Trpm6, Tspan8, Ttc39a, Tubb6, Uba7, Ubb-ps, Ubd, Upp1, Urgcp, Vav3, Vdr, Vill, Whrn, Zbp1, Zc3h12d, Zfp36l2

Down-regulated or lower (250):
1700001F09Rik, Adam22, Adgrl3, Ahi1, Akap17b, Amer3, Apobec4, Arpp21, Atp8a2, Atp8b4, Bcl11b, Btbd8, Cadps, Ccdc39, Ccp110, Cebpg, Cep126, Cep78, Cfap251, Cfap44, Cfap65, Chn1, Cntnap5a, Col9a2, Cpeb1,
Csrnp2, Cth, Ctnna2, Dpf3, Dtna, Eaf1, Ebf1, Fam149a, Fam171b, Faxc, Rufy3, Gabrr1, Gfra1, Gjd3, Glb1l2, Glcci1, Gm11223, Gm4922, Gnao1, Gng8, Gpr12, H4c14, Hecw2, Homer2, Ighm,
Il17a, Il22, Iqck, Jakmip2, Jarid2, Kcnh8, Kcnj3, Khdrbs2, Kif1a, Kif5c, Klhl31, Lrrn3, Lyg2, Macrod2, Magee2, Manea, Map6, Ebf3, Mapt, Mcf2l, Mical2, Mmp16, Mturn, Ncam1, Ncapg2,
Nlrp14, Nol4l, OLFR301, Or10ac1, Or10ag2, Or10ag56, Or10ag59, Or10h1b, Or12e14, Or12e7, Or12j2, Or12k7, Or12k8, Or13a18, Or13a23, Or13ae2, Or13c7, Or13n4, Or13p3, Or13p4, Or14a259, Or14c39, Or14c40, Or14j10, Or14p1,
Or1a5-ps1, Or1e18, Or1e19, Or1e21, Or1e29, Or1e30, Or1e31, Or1e32, Or1j11, Or2ag1, Or2b2b, Or2b6, Or2b7, Or2d2, Or2g25, Or2m13, Or2n1d, Or2p2, Or2y10, Or2y11, Or2y14, Or2y1f, Or4a27, Or4a74, Or4a76,
Or4a77, Or4a79, Or4c10, Or4c109, Or4c111, Or4c114, Or4c12, Or4c29, Or4d1, Or4d10b, Or4d11, Or4d5, Or4f14d, Or4f17, Or4f4-ps1, Or4f60, Or4f61, Or4k2, Or4k49, Or4k50, Or4k52, Or4p22, Or4s2, Or51b6, Or52b3,
Or52s19, Or5a1, Or5a21, Or5a3, Or5ac20, Or5ac21, Or5an6, Or5b120, Or5b121, Or5b122, Or5b96, Or5b97, Or5bb12, Or5bs2, Or5d36, Or5h19, Or5h20-ps1, Or5h24-ps1, Or5k14, Or5m5, Or5p50, Or5p51, Or5p52, Or5w18, Or6a2,
Or6b3, Or6c203, Or6c213, Or7a37, Or7a39, Or7a42, Or7d10, Or7e165, Or7e174, Or7e177, Or7r1, Or8b49, Or8b50, Or8b56, Or8g26, Or8g30, Or8g32, Or8g55, Or8h8, Or8k27, Or8k33, Or8k3b, Or8s10, Or9s23, Osbpl1a,
Pbx3, Pcdha1, Pcdhac2, Plppr3, Plxna4, Ppfia2, Ptpdc1, Pygo1, Qdpr, Rab39b, Rab3c, Rap1gap2, Rap1gds1, Rbm11, Rbm4, Dsc1, Rhoq, Rassf4, Rufy2, Rundc3b, Scart1, Scn3a, Scrn1, Setdb2, Shisa7,
Shisal2a, Slc17a1, Slc17a3, Slc25a27, Sox11, Spata4, Srgap1, Stab2, Stk32a, Stmn2, Sytl2, Taar6, Tars3, Tenm2, Tex35, Thnsl1, Thsd7b, Tmtc2, Trgc1, Trhde, Trim36, Tspyl4, Tspyl5, Ttll7, Tuba1a
